Gene list: Fusidic acid_NCI-H2347
Species: Homo sapiens
Database: Harmonizome dataset Tahoe Therapeutics Tahoe 100M Perturbation Atlas
Description: Fusidic acid perturbation in NCI-H2347 cell line (Tahoe Therapeutics)
Set type: drug perturbation
Association: gene-drug perturbation associations by differential expression of gene following drug perturbation
Measurement: gene expression by RNA-seq

Increased expression (100):
- HSPA5 (heat shock protein family A (Hsp70) member 5)
- DCBLD2 (discoidin, CUB and LCCL domain containing 2)
- ITGA2 (integrin subunit alpha 2)
- LAMC2 (laminin subunit gamma 2)
- AHNAK (AHNAK nucleoprotein)
- DSPP (dentin sialophosphoprotein)
- PLEC (plectin)
- HSP90B1 (heat shock protein 90 beta family member 1)
- PARP14 (poly(ADP-ribose) polymerase family member 14)
- HNRNPA2B1 (heterogeneous nuclear ribonucleoprotein A2/B1)
- HIVEP2 (HIVEP zinc finger 2)
- YWHAZ (tyrosine 3-monooxygenase/tryptophan 5-monooxygenase activation protein zeta)
- CTNNB1 (catenin beta 1)
- WSB1 (WD repeat and SOCS box containing 1)
- ABL2 (ABL proto-oncogene 2, non-receptor tyrosine kinase)
- NR3C1 (nuclear receptor subfamily 3 group C member 1)
- LAMB3 (laminin subunit beta 3)
- UPP1 (uridine phosphorylase 1)
- SAMD4A (sterile alpha motif domain containing 4A)
- TRIO (trio Rho guanine nucleotide exchange factor)
- STAT1 (signal transducer and activator of transcription 1)
- ASPH (aspartate beta-hydroxylase)
- HNRNPH1 (heterogeneous nuclear ribonucleoprotein H1)
- ABTB2 (ankyrin repeat and BTB domain containing 2)
- ALCAM (activated leukocyte cell adhesion molecule)
- SDC4 (syndecan 4)
- MACF1 (microtubule actin crosslinking factor 1)
- SGMS2 (sphingomyelin synthase 2)
- PLOD2 (procollagen-lysine,2-oxoglutarate 5-dioxygenase 2)
- KIAA1217 (KIAA1217)
- SMAD3 (SMAD family member 3)
- IFI16 (interferon gamma inducible protein 16)
- CD44 (CD44 molecule (IN blood group))
- EIF4G2 (eukaryotic translation initiation factor 4 gamma 2)
- TM4SF1 (transmembrane 4 L six family member 1)
- FHIT (fragile histidine triad diadenosine triphosphatase)
- NAV2 (neuron navigator 2)
- NFKB1 (nuclear factor kappa B subunit 1)
- SEPTIN9 (septin 9)
- ERRFI1 (ERBB receptor feedback inhibitor 1)
- SPTBN1 (spectrin beta, non-erythrocytic 1)
- ENO1 (enolase 1)
- GRAMD2B (GRAM domain containing 2B)
- ZSWIM6 (zinc finger SWIM-type containing 6)
- NAMPT (nicotinamide phosphoribosyltransferase)
- DST (dystonin)
- EGFR (epidermal growth factor receptor)
- EXT1 (exostosin glycosyltransferase 1)
- SMURF1 (SMAD specific E3 ubiquitin protein ligase 1)
- SEPTIN11 (septin 11)
- TJP2 (tight junction protein 2)
- GLS2 (glutaminase 2)
- DUSP10 (dual specificity phosphatase 10)
- SPTAN1 (spectrin alpha, non-erythrocytic 1)
- ASAP1 (ArfGAP with SH3 domain, ankyrin repeat and PH domain 1)
- NEDD4L (NEDD4 like E3 ubiquitin protein ligase)
- RUNX1 (RUNX family transcription factor 1)
- MYH9 (myosin heavy chain 9)
- TPT1 (tumor protein, translationally-controlled 1)
- VGLL3 (vestigial like family member 3)
- CALR (calreticulin)
- TXNRD1 (thioredoxin reductase 1)
- LHFPL2 (LHFPL tetraspan subfamily member 2)
- RNF213 (ring finger protein 213)
- SQSTM1 (sequestosome 1)
- UGDH (UDP-glucose 6-dehydrogenase)
- LAMC1 (laminin subunit gamma 1)
- ELL2 (elongation factor for RNA polymerase II 2)
- NR3C2 (nuclear receptor subfamily 3 group C member 2)
- NHS (NHS actin remodeling regulator)
- ZBTB38 (zinc finger and BTB domain containing 38)
- DSG2 (desmoglein 2)
- NTN4 (netrin 4)
- EZR (ezrin)
- AKAP13 (A-kinase anchoring protein 13)
- TNFRSF21 (TNF receptor superfamily member 21)
- RNF19A (ring finger protein 19A, RBR E3 ubiquitin protein ligase)
- MYO5B (myosin VB)
- IRF6 (interferon regulatory factor 6)
- LMO7 (LIM domain 7)
- NFKBIZ (NFKB inhibitor zeta)
- PDIA4 (protein disulfide isomerase family A member 4)
- MAP1B (microtubule associated protein 1B)
- RIGI (RNA sensor RIG-I)
- NRIP1 (nuclear receptor interacting protein 1)
- TJP1 (tight junction protein 1)
- SMYD3 (SET and MYND domain containing 3)
- JAK1 (Janus kinase 1)
- HSPA8 (heat shock protein family A (Hsp70) member 8)
- ANXA1 (annexin A1)
- INTS6 (integrator complex subunit 6)
- DAPP1 (dual adaptor of phosphotyrosine and 3-phosphoinositides 1)
- G0S2 (G0/G1 switch 2)
- MX1 (MX dynamin like GTPase 1)
- RASAL2 (RAS protein activator like 2)
- MCTP2 (multiple C2 and transmembrane domain containing 2)
- ATXN1 (ataxin 1)
- ANO6 (anoctamin 6)
- STEAP4 (STEAP4 metalloreductase)
- CCNG2 (cyclin G2)

Decreased expression (100):
POTEF, TSC22D2, GOLGA4, LPP, ACTG1, FUT8, RBPJ, IGFBP3, FN1, LIMCH1, PTMA, NDRG1, ITCH, KMT2E, PDLIM5, GPBP1, ARID4B, DYRK1A, WASF2, NPEPPS, TMEM165, FTL, STRN3, COPB1, AP3B1,
PABPC1, CERT1, WAC, KDM5B, PIK3C2A, TFG, FTH1, P4HA1, TMF1, TPM4, CD109, FNIP1, TMSB10, RBM25, SPAG9, VCL, SLMAP, RCOR1, RAB6A, MBOAT2, SEC23A, NIPBL, COPA, UBE2H, MSI2,
PPP2R5E, ZNF207, SRP54, CCND1, KMT2C, KLHL24, ATP1B1, PGK1, GNAS, ARF4, NF1, ATOSA, ANKHD1, AKAP9, CNOT2, SREK1, MAML2, PTPRJ, GFPT1, RAI14, GRB10, CCNL1, CEP350, PUM2, LRRFIP2,
MLLT10, TMSB4X, RBM39, FBXL20, ZNF148, ZNF292, STAU1, FAM13A, PAG1, LCORL, ECT2, RAB11FIP1, BLZF1, PRRC1, FAM3C, CBFA2T2, LMAN1, ROCK1, SETD5, SEC31A, PPP4R3A, HSP90AB1, RAB1A, MON2, CDC73
